LJP005 HEPG2 24H-trametinib-0.37
Homo sapiens, Enrichr library LINCS L1000 Chem Pert

Set type: genes differentially expressed after treatment with a drug or compound
Resource: https://clue.io/

Up-regulated or higher (119):
ABAT, ABCC6, ABHD4, ACAA1, ACAT2, ACSF2, ACSM3, ADD3, ADH6, AKR1C1, AKR1C2, AKR1C3, ALDH3A2, ALDH6A1, ALDOB, ANK3, ANXA4, APOC1, APOC3, APOE, BBOX1, BDH2, BLNK, BLVRB, C1orf115,
C5, CAT, CCDC92, CCNG2, CEBPA, CES1, CFB, CPS1, CX3CR1, DDC, DDX17, DHRS3, EPHX1, ERBB2, FADS1, FADS2, FAM117A, FARP1, FEZ1, FGB, FGFR2, FGFR3, FGG, FOXO4, FTH1,
GATA2, GDPD5, GLUL, GM2A, GOLGA8H, GPM6B, GPRC5B, GSTA1, GSTA4, HDAC6, HLA-DQA1, HMGCS1, HMGCS2, HMOX1, HSDL2, ID2, KLHDC2, KMO, KNG1, LIMCH1, LMO2, LSS, MINDY1, MMP11, MSMO1,
MSRB2, MTSS1, NFIL3, NIPSNAP1, NUPR1, OBSL1, OPN3, PAH, PBLD, PDCD4, PDE4DIP, PDGFD, PDZK1, PDZK1IP1, PECR, PHYH, PIK3R1, PLEKHA5, PLPP3, QPRT, RIDA, SCD, SCGB2A1, SEL1L3, SEMA5A,
SERPINA1, SERPINA5, SESN1, SGK1, SIDT2, SLC24A3, SLC27A2, SLC47A1, SLC7A7, SLPI, ST6GALNAC2, TMEM97, TMT1A, TST, UBE2L6, UGDH, UGT2B15, UGT2B28, ZNF91

Down-regulated or lower (143):
- ABCE1 (ATP binding cassette subfamily E member 1)
- ACTG2 (actin gamma 2, smooth muscle)
- ACTN1 (actinin alpha 1)
- ADAM9 (ADAM metallopeptidase domain 9)
- ADM (adrenomedullin)
- ADORA2B (adenosine A2b receptor)
- AKAP12 (A-kinase anchoring protein 12)
- ALDH1A3 (aldehyde dehydrogenase 1 family member A3)
- ANO1 (anoctamin 1)
- ANXA3 (annexin A3)
- APOD (apolipoprotein D)
- AREG (amphiregulin)
- ASPH (aspartate beta-hydroxylase)
- B4GALT6 (beta-1,4-galactosyltransferase 6)
- BAG2 (BAG cochaperone 2)
- BMP4 (bone morphogenetic protein 4)
- BYSL (bystin like)
- C1QBP (complement C1q binding protein)
- CALU (calumenin)
- CCDC86 (coiled-coil domain containing 86)
- CCL20 (C-C motif chemokine ligand 20)
- CCN1 (cellular communication network factor 1)
- CCN2 (cellular communication network factor 2)
- CD200 (CD200 molecule)
- CD55 (CD55 molecule (Cromer blood group))
- CEMIP2 (cell migration inducing hyaluronidase 2)
- COL1A1 (collagen type I alpha 1 chain)
- COL3A1 (collagen type III alpha 1 chain)
- COL6A3 (collagen type VI alpha 3 chain)
- CXCL8 (C-X-C motif chemokine ligand 8)
- CYTL1 (cytokine like 1)
- DDX21 (DExD-box helicase 21)
- DKK1 (dickkopf Wnt signaling pathway inhibitor 1)
- DPH2 (diphthamide biosynthesis 2)
- DPY19L1 (dpy-19 like C-mannosyltransferase 1)
- DUSP5 (dual specificity phosphatase 5)
- DUSP6 (dual specificity phosphatase 6)
- EGR3 (early growth response 3)
- EIF2S1 (eukaryotic translation initiation factor 2 subunit alpha)
- ELK3 (ETS transcription factor ELK3)
- EMP1 (epithelial membrane protein 1)
- ENO1 (enolase 1)
- ENO2 (enolase 2)
- EOGT (EGF domain specific O-linked N-acetylglucosamine transferase)
- EPHA2 (EPH receptor A2)
- ERG (ETS transcription factor ERG)
- F2RL1 (F2R like trypsin receptor 1)
- FABP5 (fatty acid binding protein 5)
- FAM3C (FAM3 metabolism regulating signaling molecule C)
- FGFR1 (fibroblast growth factor receptor 1)
- FHL2 (four and a half LIM domains 2)
- FILIP1L (filamin A interacting protein 1 like)
- FOSL1 (FOS like 1, AP-1 transcription factor subunit)
- G0S2 (G0/G1 switch 2)
- GCNT3 (glucosaminyl (N-acetyl) transferase 3, mucin type)
- GLRX (glutaredoxin)
- GLS (glutaminase)
- GOLT1B (golgi transport 1B)
- GYG1 (glycogenin 1)
- HBEGF (heparin binding EGF like growth factor)
- HES1 (hes family bHLH transcription factor 1)
- HMGA1 (high mobility group AT-hook 1)
- HNRNPAB (heterogeneous nuclear ribonucleoprotein A/B)
- HOMER1 (homer scaffold protein 1)
- ICAM1 (intercellular adhesion molecule 1)
- IER3 (immediate early response 3)
- IFRD2 (interferon related developmental regulator 2)
- IGFBP4 (insulin like growth factor binding protein 4)
- IGHM (immunoglobulin heavy constant mu)
- IGKV4-1 (immunoglobulin kappa variable 4-1)
- INHBA (inhibin subunit beta A)
- INPP1 (inositol polyphosphate-1-phosphatase)
- ITGA6 (integrin subunit alpha 6)
- ITGB5 (integrin subunit beta 5)
- ITPR1 (inositol 1,4,5-trisphosphate receptor type 1)
- JAG1 (jagged canonical Notch ligand 1)
- KRT18 (keratin 18)
- KRT19 (keratin 19)
- KRT8 (keratin 8)
- LIF (LIF interleukin 6 family cytokine)
- LOXL2 (lysyl oxidase like 2)
- MAFF (MAF bZIP transcription factor F)
- MAP2K3 (mitogen-activated protein kinase kinase 3)
- MCAM (melanoma cell adhesion molecule)
- MCL1 (MCL1 apoptosis regulator, BCL2 family member)
- MGP (matrix Gla protein)
- MMP12 (matrix metallopeptidase 12)
- MMP9 (matrix metallopeptidase 9)
- MYC (MYC proto-oncogene, bHLH transcription factor)
- NETO2 (neuropilin and tolloid like 2)
- NFE2L3 (NFE2 like bZIP transcription factor 3)
- NIP7 (nucleolar pre-rRNA processing protein NIP7)
- NME1 (NME/NM23 nucleoside diphosphate kinase 1)
- NOC3L (NOC3 like DNA replication regulator)
- NOLC1 (nucleolar and coiled-body phosphoprotein 1)
- NOP16 (NOP16 nucleolar protein)
- PDLIM3 (PDZ and LIM domain 3)
- PFKP (phosphofructokinase, platelet)
- PHLDA1 (pleckstrin homology like domain family A member 1)
- PHLDA2 (pleckstrin homology like domain family A member 2)
- PLA2G2A (phospholipase A2 group IIA)
- PLOD2 (procollagen-lysine,2-oxoglutarate 5-dioxygenase 2)
- PNO1 (partner of NOB1 homolog)
- PNP (purine nucleoside phosphorylase)
- PRMT1 (protein arginine methyltransferase 1)
- PUS7 (pseudouridine synthase 7)
- RGS5 (regulator of G protein signaling 5)
- RIOX2 (ribosomal oxygenase 2)
- RND3 (Rho family GTPase 3)
- RRM2 (ribonucleotide reductase regulatory subunit M2)
- RRP15 (ribosomal RNA processing 15 homolog)
- SEH1L (SEH1 like nucleoporin)
- SERPINE1 (serpin family E member 1)
- SLC16A3 (solute carrier family 16 member 3)
- SLC25A32 (solute carrier family 25 member 32)
- SLC52A2 (solute carrier family 52 member 2)
- SLC5A6 (solute carrier family 5 member 6)
- SLC7A1 (solute carrier family 7 member 1)
- SLCO4A1 (solute carrier organic anion transporter family member 4A1)
- SOX4 (SRY-box transcription factor 4)
- SPARCL1 (SPARC like 1)
- SPRY1 (sprouty RTK signaling antagonist 1)
- SPRY4 (sprouty RTK signaling antagonist 4)
- SPTBN1 (spectrin beta, non-erythrocytic 1)
- SRM (spermidine synthase)
- SRPX2 (sushi repeat containing protein X-linked 2)
- STEAP1 (STEAP family member 1)
- TACSTD2 (tumor associated calcium signal transducer 2)
- TAGLN (transgelin)
- TCN1 (transcobalamin 1)
- TFPI (tissue factor pathway inhibitor)
- TGFBR2 (transforming growth factor beta receptor 2)
- THBS1 (thrombospondin 1)
- THBS2 (thrombospondin 2)
- TM4SF1 (transmembrane 4 L six family member 1)
- TMX1 (thioredoxin related transmembrane protein 1)
- TNC (tenascin C)
- TNFRSF12A (TNF receptor superfamily member 12A)
- TNFRSF21 (TNF receptor superfamily member 21)
- TPM2 (tropomyosin 2)
- TUBB6 (tubulin beta 6 class V)
- WDR3 (WD repeat domain 3)
- ZEB1 (zinc finger E-box binding homeobox 1)
